# CPC017 NPC 24H-kirromycin-10.0

Organism: Homo sapiens
Source: Enrichr library LINCS L1000 Chem Pert
Set type: genes differentially expressed after treatment with a drug or compound
Resource: https://clue.io/

Up-regulated or higher (25):
LAMP2, ATP6V0C, PLCE1, NPRL3, ZNF407, ITGB2, ACTB, TRAF5, ZSWIM8, HAVCR1, LY75, MROH9, DNAH3, CDX1, KRT6B, BCAT1, NFX1, DTNA, OTOF, CLDN7, ACTL8, PLIN3, ART3, BNC2, ALDH6A1

Down-regulated or lower (43):
AKAP13, ARFRP1, ARHGEF18, ATP2B2, ATP2B3, AVEN, BRD4, CCDC91, CD207, CHML, CIRBP, COPZ1, CREBZF, DDX31, DICER1, DLEC1, DPT, EDA2R, EPB41L1, EXO5, HMOX1, IL6ST, LHX1, LPAR2, MICALL1,
MRPS16, MTCL1, NPEPL1, PCLAF, PIN1, PLXNA1, POU4F3, PPP1R14B, RAI14, RFPL2, RPA1, RPL18, RREB1, SIKE1, SLC3A2, SOX11, XK, ZNF586
